Gene set: STOCK1N-28457-6864
Species: Homo sapiens
Database: Harmonizome dataset CMAP Signatures of Differentially Expressed Genes for Small Molecules
Set type: small molecule perturbation
Association: gene-small molecule associations by differential expression of gene following small molecule perturbation
Measurement: gene expression by microarray

Increased expression (99):
- NLGN4X (neuroligin 4 X-linked)
- RCAN1 (regulator of calcineurin 1)
- TDRD3 (tudor domain containing 3)
- OR7E47P (olfactory receptor family 7 subfamily E member 47 pseudogene)
- FAM174B (family with sequence similarity 174 member B)
- KERA (keratocan)
- CST4 (cystatin S)
- LRP6 (LDL receptor related protein 6)
- GSTA3 (glutathione S-transferase alpha 3)
- GAP43 (growth associated protein 43)
- PLCB3 (phospholipase C beta 3)
- DGCR8 (DGCR8 microprocessor complex subunit)
- SNAP23 (synaptosome associated protein 23)
- IGF1R (insulin like growth factor 1 receptor)
- FSD1 (fibronectin type III and SPRY domain containing 1)
- ALDH4A1 (aldehyde dehydrogenase 4 family member A1)
- HSF2BP (heat shock transcription factor 2 binding protein)
- CORT (cortistatin)
- FLT4 (fms related receptor tyrosine kinase 4)
- AHI1 (Abelson helper integration site 1)
- NTRK3 (neurotrophic receptor tyrosine kinase 3)
- SNCA (synuclein alpha)
- CDC14A (cell division cycle 14A)
- GPC1 (glypican 1)
- PPP4R3A (protein phosphatase 4 regulatory subunit 3A)
- SCD (stearoyl-CoA desaturase)
- MOB3B (MOB kinase activator 3B)
- GATA3 (GATA binding protein 3)
- MX1 (MX dynamin like GTPase 1)
- LOC157562
- WDR33 (WD repeat domain 33)
- PAOX (polyamine oxidase)
- PRICKLE3 (prickle planar cell polarity protein 3)
- HOXA11 (homeobox A11)
- TMED2 (transmembrane p24 trafficking protein 2)
- NFKB2 (nuclear factor kappa B subunit 2)
- ANXA10 (annexin A10)
- UGGT2 (UDP-glucose glycoprotein glucosyltransferase 2)
- BTNL3 (butyrophilin like 3)
- BICD1 (BICD cargo adaptor 1)
- NAALAD2 (N-acetylated alpha-linked acidic dipeptidase 2)
- BAZ1B (bromodomain adjacent to zinc finger domain 1B)
- CDH8 (cadherin 8)
- CDK13 (cyclin dependent kinase 13)
- SARM1 (sterile alpha and TIR motif containing 1)
- IRF2BP1 (interferon regulatory factor 2 binding protein 1)
- COL11A2 (collagen type XI alpha 2 chain)
- HDAC5 (histone deacetylase 5)
- POLH (DNA polymerase eta)
- PLAAT2 (phospholipase A and acyltransferase 2)
- PILRA (paired immunoglobin like type 2 receptor alpha)
- NFYA (nuclear transcription factor Y subunit alpha)
- ADGRA2 (adhesion G protein-coupled receptor A2)
- TAF1C (TATA-box binding protein associated factor, RNA polymerase I subunit C)
- SCGB2A2 (secretoglobin family 2A member 2)
- IFNG (interferon gamma)
- CACYBP (calcyclin binding protein)
- CACNA2D2 (calcium voltage-gated channel auxiliary subunit alpha2delta 2)
- TRIM3 (tripartite motif containing 3)
- PRDM1 (PR/SET domain 1)
- HLA-DMB (major histocompatibility complex, class II, DM beta)
- ATP9A (ATPase phospholipid transporting 9A)
- SOCS3 (suppressor of cytokine signaling 3)
- JAK2 (Janus kinase 2)
- MYL4 (myosin light chain 4)
- BCAM (basal cell adhesion molecule (Lutheran blood group))
- ING4 (inhibitor of growth family member 4)
- MTA1 (metastasis associated 1)
- XRCC4 (X-ray repair cross complementing 4)
- PMFBP1 (polyamine modulated factor 1 binding protein 1)
- OAS2 (2'-5'-oligoadenylate synthetase 2)
- OLIG2 (oligodendrocyte transcription factor 2)
- FGF18 (fibroblast growth factor 18)
- ULK4 (unc-51 like kinase 4)
- JHY (junctional cadherin complex regulator)
- EXT1 (exostosin glycosyltransferase 1)
- LAMB4 (laminin subunit beta 4)
- PKNOX1 (PBX/knotted 1 homeobox 1)
- CBX8 (chromobox 8)
- CFAP69 (cilia and flagella associated protein 69)
- DCTN1 (dynactin subunit 1)
- BCL2L10 (BCL2 like 10)
- GPR157 (G protein-coupled receptor 157)
- GPNMB (glycoprotein nmb)
- DAGLA (diacylglycerol lipase alpha)
- ZNF415 (zinc finger protein 415)
- WDR25 (WD repeat domain 25)
- C1RL (complement C1r subcomponent like)
- PGAP1 (post-GPI attachment to proteins inositol deacylase 1)
- SFI1 (SFI1 centrin binding protein)
- MAPK7 (mitogen-activated protein kinase 7)
- ZNF174 (zinc finger protein 174)
- NCOR2 (nuclear receptor corepressor 2)
- DCAF1 (DDB1 and CUL4 associated factor 1)
- ZMIZ2 (zinc finger MIZ-type containing 2)
- KCNH6 (potassium voltage-gated channel subfamily H member 6)
- CDK3 (cyclin dependent kinase 3)
- OPRPN (opiorphin prepropeptide)
- LMF1 (lipase maturation factor 1)

Decreased expression (98):
- KMT5A (lysine methyltransferase 5A)
- SYNE3 (spectrin repeat containing nuclear envelope family member 3)
- ZNF667 (zinc finger protein 667)
- HCLS1 (hematopoietic cell-specific Lyn substrate 1)
- TAB1 (TGF-beta activated kinase 1 (MAP3K7) binding protein 1)
- AVPR1B (arginine vasopressin receptor 1B)
- SMPDL3A (sphingomyelin phosphodiesterase acid like 3A)
- NOL6 (nucleolar protein 6)
- ACKR3 (atypical chemokine receptor 3)
- FOXC1 (forkhead box C1)
- STAG3 (STAG3 cohesin complex component)
- PARP6 (poly(ADP-ribose) polymerase family member 6)
- BCL9 (BCL9 transcription coactivator)
- TUBGCP5 (tubulin gamma complex component 5)
- TRIM45 (tripartite motif containing 45)
- HSPA1L (heat shock protein family A (Hsp70) member 1 like)
- ZC2HC1C (zinc finger C2HC-type containing 1C)
- SMARCD3 (SWI/SNF related BAF chromatin remodeling complex subunit D3)
- NME5 (NME/NM23 family member 5)
- APBB1 (amyloid beta precursor protein binding family B member 1)
- DOLPP1 (dolichyldiphosphatase 1)
- BMERB1 (bMERB domain containing 1)
- DARS2 (aspartyl-tRNA synthetase 2, mitochondrial)
- PLEKHB1 (pleckstrin homology domain containing B1)
- ADAM15 (ADAM metallopeptidase domain 15)
- AMPD2 (adenosine monophosphate deaminase 2)
- IFIT3 (interferon induced protein with tetratricopeptide repeats 3)
- ELP3 (elongator acetyltransferase complex subunit 3)
- POMT2 (protein O-mannosyltransferase 2)
- TMEM242 (transmembrane protein 242)
- MICOS10P1 (MICOS10 pseudogene 1)
- ACTR8 (actin related protein 8)
- FKBP1B (FKBP prolyl isomerase 1B)
- ABCA11P (ATP binding cassette subfamily A member 11, pseudogene)
- ABCA3 (ATP binding cassette subfamily A member 3)
- GPR39 (G protein-coupled receptor 39)
- KLHL25 (kelch like family member 25)
- TCTA (T cell leukemia translocation altered)
- LY6G5C (lymphocyte antigen 6 family member G5C)
- ADAMTS1 (ADAM metallopeptidase with thrombospondin type 1 motif 1)
- MN1 (MN1 proto-oncogene, transcriptional regulator)
- PIN1P1 (peptidylprolyl cis/trans isomerase, NIMA-interacting 1 pseudogene 1)
- EFNB1 (ephrin B1)
- BTN3A2 (butyrophilin subfamily 3 member A2)
- MANBA (mannosidase beta)
- IKZF5 (IKAROS family zinc finger 5)
- DNAJC3 (DnaJ heat shock protein family (Hsp40) member C3)
- SCN1B (sodium voltage-gated channel beta subunit 1)
- DNAJC17 (DnaJ heat shock protein family (Hsp40) member C17)
- KDM4D (lysine demethylase 4D)
- SNTA1 (syntrophin alpha 1)
- MCMBP (minichromosome maintenance complex binding protein)
- PPP2R2D (protein phosphatase 2 regulatory subunit Bdelta)
- CCP110 (centriolar coiled-coil protein 110)
- NEK11 (NIMA related kinase 11)
- FBXO31 (F-box protein 31)
- YIPF5 (Yip1 domain family member 5)
- ACOT8 (acyl-CoA thioesterase 8)
- CEMIP (cell migration inducing hyaluronidase 1)
- H2BC10 (H2B clustered histone 10)
- FAM86C1P (family with sequence similarity 86 member C1, pseudogene)
- MPDU1 (mannose-P-dolichol utilization defect 1)
- MXRA8 (matrix remodeling associated 8)
- PER3 (period circadian regulator 3)
- USP5 (ubiquitin specific peptidase 5)
- EPHA4 (EPH receptor A4)
- CDK6 (cyclin dependent kinase 6)
- RAB3IL1 (RAB3A interacting protein like 1)
- PRKCD (protein kinase C delta)
- NSUN6 (NOP2/Sun RNA methyltransferase 6)
- PALMD (palmdelphin)
- TMEM230 (transmembrane protein 230)
- ZNF573 (zinc finger protein 573)
- ACADS (acyl-CoA dehydrogenase short chain)
- TINAGL1 (tubulointerstitial nephritis antigen like 1)
- MOCS3 (molybdenum cofactor synthesis 3)
- IFI6 (interferon alpha inducible protein 6)
- HYMAI (hydatidiform mole associated and imprinted)
- TSKU (tsukushi, small leucine rich proteoglycan)
- FIG4 (FIG4 phosphoinositide 5-phosphatase)
- SLC5A2 (solute carrier family 5 member 2)
- ZNF571 (zinc finger protein 571)
- ETNK2 (ethanolamine kinase 2)
- MBD5 (methyl-CpG binding domain protein 5)
- FGL1 (fibrinogen like 1)
- PC (pyruvate carboxylase)
- DNAL4 (dynein axonemal light chain 4)
- ME3 (malic enzyme 3)
- TAF12 (TATA-box binding protein associated factor 12)
- YJU2 (YJU2 splicing factor homolog)
- ATP4B (ATPase H+/K+ transporting subunit beta)
- ELAPOR1 (endosome-lysosome associated apoptosis and autophagy regulator 1)
- MAN2C1 (mannosidase alpha class 2C member 1)
- GDE1 (glycerophosphodiester phosphodiesterase 1)
- ZNF804A (zinc finger protein 804A)
- RAB17 (RAB17, member RAS oncogene family)
- UNC93B1 (unc-93B1 regulator of TLR signaling)
- SLC2A8 (solute carrier family 2 member 8)
